LJP005 SKBR3 3H-HG-5-113-01-3.33
Homo sapiens, Enrichr library LINCS L1000 Chem Pert

Set type: genes differentially expressed after treatment with a drug or compound
Resource: https://clue.io/

Up-regulated or higher (46):
- AKR1C1 (aldo-keto reductase family 1 member C1)
- AKR1C2 (aldo-keto reductase family 1 member C2)
- AKR1C3 (aldo-keto reductase family 1 member C3)
- ALDH1A1 (aldehyde dehydrogenase 1 family member A1)
- APOL1 (apolipoprotein L1)
- BHLHE40 (basic helix-loop-helix family member e40)
- BLVRB (biliverdin reductase B)
- BTN3A2 (butyrophilin subfamily 3 member A2)
- CA12 (carbonic anhydrase 12)
- CALCOCO2 (calcium binding and coiled-coil domain 2)
- CCND1 (cyclin D1)
- CD14 (CD14 molecule)
- CEACAM6 (CEA cell adhesion molecule 6)
- CIAO3 (cytosolic iron-sulfur assembly component 3)
- CXCL10 (C-X-C motif chemokine ligand 10)
- CXCL3 (C-X-C motif chemokine ligand 3)
- CXCL5 (C-X-C motif chemokine ligand 5)
- CYP3A5 (cytochrome P450 family 3 subfamily A member 5)
- DUSP4 (dual specificity phosphatase 4)
- DUSP5 (dual specificity phosphatase 5)
- GHR (growth hormone receptor)
- GPRC5B (G protein-coupled receptor class C group 5 member B)
- GSTP1 (glutathione S-transferase pi 1)
- HPGD (15-hydroxyprostaglandin dehydrogenase)
- HS3ST1 (heparan sulfate-glucosamine 3-sulfotransferase 1)
- IFI27 (interferon alpha inducible protein 27)
- IFI44L (interferon induced protein 44 like)
- KCNN2 (potassium calcium-activated channel subfamily N member 2)
- MAPKAPK2 (MAPK activated protein kinase 2)
- ME1 (malic enzyme 1)
- MSX1 (msh homeobox 1)
- MTSS1 (MTSS I-BAR domain containing 1)
- NFKBIA (NFKB inhibitor alpha)
- PTX3 (pentraxin 3)
- SERPINE2 (serpin family E member 2)
- SLC1A3 (solute carrier family 1 member 3)
- SPON1 (spondin 1)
- TATDN2 (TatD DNase domain containing 2)
- TFF1 (trefoil factor 1)
- TFF3 (trefoil factor 3)
- TMEM100 (transmembrane protein 100)
- TNFAIP3 (TNF alpha induced protein 3)
- TNNC1 (troponin C1, slow skeletal and cardiac type)
- TNNT1 (troponin T1, slow skeletal type)
- TSPAN7 (tetraspanin 7)
- WIF1 (Wnt inhibitory factor 1)

Down-regulated or lower (47):
LCN2 MTF2 ADD3 GREM1 CCN1 SLC5A6 NPTX2 EPB41L4B CADM1 H4C3 CDH11 SLC38A1 PDCD4 SNAP25 CCNE2 TSPYL5 BAG2 ASPN SVIL FGFR2 GPNMB CIRBP CRABP1 RELN MMP12
GOLGA8B SFRP4 LSM5 COL1A1 GTPBP8 RPS6KA5 CXCL14 MMP3 STAT4 S100A7 ANXA3 CXCL12 ATRAID EPCAM THBS1 CEP15 APMAP SLC16A3 GGCT VTCN1 PDLIM4 TBP
